Set: A549 TACEDINALINE 10UM 24H
Species: Homo sapiens
Database: Enrichr library Sciplex Drug Perturbation Signatures 2025
Set type: genes differentially expressed after treatment with a drug or compound
Resource: https://jaspar.elixir.no/

Up-regulated or higher (500):
AAK1 ABL2 ABLIM1 ABTB2 ACACA ACSL3 ACSL4 ACTG1 ACTN1 ACTN4 ADAM10 ADAM23 ADAMTS6 ADGRG6 ADGRL1 AFF1 AGFG1 AGR2 AGTPBP1 AHNAK2 AKAP13 AKR1C2 AMBRA1 AMN1 ANKRD6
ANXA1 ANXA4 AP3B1 ARHGAP12 ARHGAP18 ARHGAP32 ARHGAP9 ARHGEF3 ARID5B ARL15 ARMH1 ARPC2 ATP1B1 ATP2A2 ATP2B1 ATP5F1E ATP8B1 ATXN1 AUTS2 B4GALT5 BABAM2 BCAS4 BCL2L1 BICC1 BIRC6
BMERB1 BORCS5 BRI3BP BZW2 C1D CACNB4 CACNG7 CADM1 CALM1 CALR CALU CAMK1D CANX CARMIL1 CASK CAVIN1 CCDC186 CCDC88A CCNYL1 CCT3 CD44 CD59 CDH2 CDK6 CEMIP2
CERS4 CHCHD3 CHD4 CHGB CHKA CHRM3 CHST11 CLIP2 CLMN CLSTN1 CLTC CLU CLYBL CMIP COPA COTL1 CPEB4 CPM CRIM1 CRK CSNK2A2 CST3 CTNNA2 CTSB CXXC1
CYB5B CYP24A1 DCBLD1 DCBLD2 DENND4A DHCR24 DHCR7 DISC1 DLC1 DNAH14 DNAJC1 DNAJC10 DNM3 DOCK3 DOCK4 DOCK5 DSCAM DSPP DST DYNC1H1 ECE1 EDA EEPD1 EFR3A EGFL7
EGFR EHD4 EIF3H EIF4G3 ELL2 ELOVL5 EML2 EML4 EML6 EMP2 ENAH ENOX1 ENTREP2 EPAS1 EPB41L4A EPHB2 ERBB4 ERC2 ERLIN2 EVI5 EXOC4 EXOC6B EXTL3 FADS2 FAM107B
FAM81A FASN FAT1 FBN2 FDFT1 FGD6 FGFR1 FLNB FMN2 FMNL2 FNBP1L FNDC3B FOXP1 FRMD5 FTH1 FZR1 GABRB3 GALNT1 GALNT6 GDA GGT7 GLCE GLI2 GLS2 GPCPD1
GPHN GPRC5A GSTP1 H3-3B HADHA HDAC9 HEATR5A HEXIM1 HIBADH HIF1A HIP1 HIVEP3 HLA-E HLTF HOMER2 HOOK3 HPS3 HS2ST1 HSP90AA1 HSP90B1 HSPA4 HSPA5 HSPB1 ID1 IGF1R
IGF2BP2 IL6ST ILRUN IP6K2 IQGAP2 ITGA2 ITGAV ITGB1 ITPK1 JAZF1 KANTR KAZN KCNK6 KCNQ3 KDM5B KIAA0319L KIF1B KIF5C KIZ KLHL29 KRT18 KRT19 KRT20 KRT7 KRT8
KSR2 KTN1 LAMB1 LDLR LGMN LGSN LIMA1 LIMCH1 LNX1 LPIN1 LTBP1 LTBP4 MACF1 MACROD2 MAGI3 MAML2 MAPT MARCHF7 MARCKS MARK3 MBNL1 MCU MECOM MED12L MED13L
MEIS2 MICU1 MLEC MLLT3 MLXIPL MMAB MPG MRC2 MSN MUSK MYCBP2 MYH9 MYL12A MYO1B MYO1D MYO1E NARS2 NCEH1 NCOA3 NCOA7 NHS NMNAT2 NOL4L NPTXR NQO1
NR6A1 NRAS NRCAM NREP NRIP1 NRXN3 NT5C2 NUDT5 NUFIP2 NXN OLFM2 ORAI2 OTUD7A PABPC1 PACSIN2 PALLD PARD3 PBX1 PCLO PCM1 PCNX2 PDE4B PDIA6 PDK4 PDLIM5
PDLIM7 PDXK PDZD8 PELI1 PFKP PHF14 PIAS1 PIBF1 PICALM PKN1 PLCB1 PLEKHH2 PLIN3 PLPP1 PON2 PPCDC PPM1E PPM1H PPM1L PPP2R2A PPP3CA PRAG1 PRELID2 PRKCA PRKCB
PRKCH PRKCSH PRRC2C PRSS23 PTBP3 PTEN PTK2 PTMA PTPRF PTPRJ PTRH2 PUM1 RAB11FIP1 RAB31 RAB3B RABGAP1L RAD51B RALGAPA2 RAPGEF2 RAPH1 RB1CC1 RBM15 RBM20 RBMS1 RCAN2
RCL1 RDX RERE RIMS2 RNF13 RNF220 RNF24 RNF43 RNFT2 ROCK2 RORA RPL11 RPL12 RPL22L1 RPL23 RPLP1 RPS14 RPS3 RPS5 RPS6 RPS9 RRBP1 RTN3 RTN4 S100A10
SAMD12 SARAF SBNO1 SCAMP5 SCARB1 SCD SCN9A SDK1 SDK2 SEL1L SEMA6B SERINC5 SERPINB1 SERPINE1 SERTAD2 SETD5 SFTPA2 SH3RF1 SHROOM3 SIL1 SKAP2 SKIC3 SKIL SLC12A2 SLC16A10
SLC1A5 SLC23A1 SLC25A12 SLC2A3 SLC35D4 SLC38A1 SLC38A10 SLC39A11 SLC44A1 SLC4A7 SLC7A2 SLC8A1 SLC8B1 SLFN5 SMURF1 SMYD3 SND1 SOX4 SPATA17 SPTBN1 SPTBN4 SRPK2 SSBP3 ST3GAL1 ST6GALNAC3
STAT3 STIM1 STK33 STOX2 STRBP STT3B STX6 SWAP70 SYT1 SYTL2 TANC1 TANC2 TAOK3 TAX1BP1 TBL1XR1 TCF7L2 TEAD1 TERF2 TFPI2 TGFBI TGM2 THADA THEM4 TIAM1 TLN1
TLN2 TMBIM6 TMED9 TMEM135 TMEM164 TMEM178B TMTC2 TMTC3 TNS4 TOMM20 TOR1AIP2 TOX2 TPM3 TPR TRIM2 TRIM66 TRIO TRPS1 TSPAN5 TTC7A TXNRD1 TYW1B UACA UBAP2 UBASH3B
UBB UBE2E1 UBE2E2 UBE2H UBR5 UGGT2 URB1 USP25 USP9X UTRN VCL VDAC2 VEZT VMP1 WDPCP WWC1 XPR1 YWHAG ZFAND5 ZMAT4 ZMYND8 ZNF217 ZNF367 ZNF75A ZNRF3

Down-regulated or lower (500):
AATF, ABCC1, ABCC2, ABCC3, ABCC4, ABHD12, ABL1, ABR, ACBD3, ADNP, AGO2, AKAP10, AKR1B10, AKR1C3, ALDH1A1, ALDH3A1, AMIGO2, ANKFY1, ANKRD17, ANP32A, ANP32B, ANXA2, AP1G1, AP2A2, AP2B1,
ARFGEF2, ARHGAP11B, ARHGAP21, ARHGAP5, ARHGEF28, ARID1B, ARID2, ARIH1, ASAP1, ASH1L, ASPH, ASXL1, ATAD2, ATAD2B, ATE1, ATG7, ATM, ATOSA, ATP1B3, ATP9A, AVEN, AVPI1, BAIAP2L1, BAZ2B, BCAS3,
BMPR1B, BPTF, BRAF, BRCA1, BRIP1, BSG, C2CD3, CA12, CACNA2D1, CAMK2D, CAPN2, CAPNS1, CCDC138, CD109, CDC27, CDC42BPA, CDK12, CDKAL1, CDR2, CELF1, CENPF, CENPP, CFLAR, CLASP1, CLDN2,
CLIP1, CNOT4, CNTN1, CNTNAP3, CNTNAP3B, COMMD1, COMT, COP1, COPS3, CP, CPEB2, CPLX2, CREBBP, CRLF3, CRTC3, CSDE1, CSGALNACT1, CSPP1, CTCF, CTTN, CUEDC1, CUL3, CYSTM1, DAPK1, DDB2,
DDX56, DENND5B, DHRS3, DNAJB14, DNAJC5, DNAJC7, DNM1, DNMT3A, DNPEP, DOCK10, ECPAS, ECT2, EFNA5, EGLN1, EHBP1, EHMT1, EIF4B, ELOF1, EMC3, ENO1, ENOSF1, EPB41L1, EPC1, EPHX1, ESYT2,
ETFA, EXOC6, EZH2, FAF1, FAM177A1, FAM222B, FANCA, FANCI, FARS2, FBXL17, FBXL20, FBXO11, FBXO17, FCHSD2, FILIP1, FN1, FOCAD, FOSL1, FRMD3, FTL, FYCO1, GALNT15, GAPDH, GBE1, GCLC,
GCLM, GCNT2, GEN1, GLIS3, GMDS, GNAQ, GNB1, GNE, GOLGA3, GOLM1, GOSR1, GPATCH8, GPC1, GPC6, GPR135, GPR39, GPRIN3, GRAMD1A, GRAMD1B, GSR, GTF2I, GTF3C2, HACD2, HDGF, HECW1,
HERC2, HGD, HIPK2, HJURP, HNRNPL, HNRNPUL1, HP1BP3, HSPA9, IFT81, IGF2BP1, IGF2BP3, IGFBP3, IGSF1, IGSF11, INO80, INPP4B, IPO9, IRS2, ITFG1, ITFG2, ITGB5, JMJD1C, KANK1, KANSL1, KAT6A,
KAT6B, KCMF1, KEAP1, KHDC4, KIFC3, KLF5, KMT2A, KMT5B, KNTC1, KPNB1, KRT81, KYNU, LARGE1, LARP4B, LATS1, LGALS12, LIMS1, LIN52, LMNA, LOC112694756, LONP2, LPGAT1, LPP, LRP10, LRP6,
LRP8, LRRFIP2, LRRK2, LSM14A, LTBR, MAML3, MAP3K20, MBD5, MBTD1, MCM8, MDM2, MED13, MELK, METTL15, METTL16, METTL8, MGLL, MGST1, MKI67, MLPH, MMS22L, MORF4L1, MPHOSPH9, MPP3, MSH3,
MSI2, MTCL2, MTHFD1L, MTUS1, MUC5AC, MUC5B, MYADM, MYO10, MYO18A, MYO19, MYOF, NAMPT, NAP1L4, NCOA2, NCOA6, NCOR1, NDC1, NEDD4, NEIL3, NF1, NFATC2IP, NFATC3, NFIA, NFIB, NFX1,
NINL, NIPSNAP2, NOL10, NOP58, NOSTRIN, NPEPPS, NR1D2, NR2C2, NR3C1, NR4A2, NRF1, NRG1, NRP1, NRP2, NSD1, NSD2, NTN4, NUCKS1, NUP107, NUP153, OPA3, OPHN1, OSGIN2, P4HB, PAPOLA,
PAPPA, PARVA, PATJ, PCDH9, PCDHB16, PCMTD1, PDE10A, PDE3A, PDE4D, PDE7B, PDE8A, PDPR, PER2, PFN1, PHACTR4, PHC3, PHF21A, PHGDH, PHLPP1, PKM, PKP4, PLCH1, PLEC, PLEKHA6, PLEKHA7,
PMEPA1, PNISR, POLE, POLR1A, POTEF, PPIG, PPP2R5C, PPP4R3A, PPP4R3B, PPP6R2, PRC1, PRKDC, PROSER3, PRPF3, PRPF8, PSMB7, PSMD1, PSME3IP1, PSMF1, PTGR1, PTPN4, PTPRA, PTPRK, PTPRM, PUF60,
PUM2, PUS7, PYGB, R3HDM1, RABL6, RAP1B, RARRES1, RBFOX3, RBL1, RBM39, RBM41, RBM6, RBMX, RBPMS, RC3H1, RC3H2, REV3L, RHPN2, RICTOR, RILPL1, RIN2, RNF103-CHMP3, RNF115, RNF145, RNF19A,
RNF34, RPAP2, RPL15, RPRD2, RPS11, RPS16, RPS19, RPTOR, RSF1, RSPO3, SAE1, SCAF11, SEC23A, SEC31A, SENP6, SERPINA2, SET, SETBP1, SFXN5, SHANK2, SHLD2, SIN3A, SIPA1L3, SLC22A3, SLC25A21,
SLC25A43, SLC3A2, SLC45A4, SLC7A11, SLC7A5, SLC7A6, SMARCC2, SMC4, SMG6, SMIM14, SMIM44, SMOC1, SMOX, SOS1, SPECC1, SPG11, SPIDR, SQSTM1, SREK1, SRRM2, SRSF4, SSH1, ST6GAL2, STAG2, SUCLG2,
SUMF1, SUZ12, TACC1, TALDO1, TANGO6, TAOK1, TBC1D5, TBC1D8, TBL1X, TBX18, TCERG1, TCF12, TCF25, TET3, TFCP2, TFPI, TGFBR2, THRB, THSD4, THSD7A, TM4SF1, TM4SF20, TMC5, TMEM117, TMEM245,
TMEM87A, TMOD3, TMPRSS4, TNPO1, TNPO3, TOP3A, TOPBP1, TP53, TP63, TPM2, TPM4, TRA2A, TRAM1, TRAPPC12, TRAPPC9, TRERF1, TTC17, TUBB, UBA2, UBC, UBL4A, UBTF, UNC13B, UNK, USP36,
USP8, UTP20, VCP, VIM, VPS35L, VPS51, WDHD1, WDR43, WDR62, WIPF1, WWOX, XPO1, XRCC4, YWHAQ, ZBTB20, ZBTB35, ZBTB38, ZBTB4, ZCCHC7, ZFHX3, ZFR, ZNF207, ZNF43, ZNF618, ZZEF1
